ZXDA
Homo sapiens, Harmonizome dataset CM4AI KOLF21J CRISPRi Gene Perturbation Atlas

zinc finger, X-linked, duplicated A. This gene encodes one of two duplicated zinc finger genes on chromosome Xp11. This gene is the telomeric copy; GeneID 158586 ZXDB is the more centromeric copy. The two genes have 98% nucleotide sequence similarity, and the predicted proteins contain 10 tandem zinc finger motifs. [provided by RefSeq, Nov 2009] (NCBI Entrez Gene Database, 7789)

Set type: gene perturbation
Association: gene-gene perturbation associations by differential expression of gene A following perturbation of gene B
Measurement: gene expression by RNA-seq

Increased expression (195):
AKR1D1, CD93, NYAP2, GCLM, LRRD1, C1orf53, WDR87, NANOS3, TRIM15, CD5, CST11, CCDC116, PRB2, OASL, OR2A1, OR2A25, TAS2R5, NTRK2, PLVAP, FER1L6, SLC35G6, HES3, GRXCR2, REN, ADGB,
BHLHE40, CACNG1, KCNE1, TMEM121, NPIPA3, MUC22, GPR22, GPR21, GRIA2, TNFSF15, TRPC6, IQCE, CLEC19A, DUSP10, PTAFR, TCL1B, XCL1, MYO1A, SPEGNB, TGDS, ST6GALNAC1, ZIC2, SPI1, TAF9B, OR9H1,
APOBEC3G, PROX2, RAB6D, CPHXL2, G6PC1, PRR20G, CPNE8-AS1, RHEX, MINDY4B, MYMK, HOATZ, CCDC197, GSTT4, IQCF3, TMEM40, SRPK3, CCR4, TMEM38A, PGC, TPTE, KCNAB2, HAPLN2, UROC1, MAL, SAA4,
C7, FRK, FCMR, GPR37L1, HTR3B, OR7D2, MS4A5, SLC41A2, WNT9B, PNPLA1, DAO, RNF133, TIGIT, CAMK2B, POLR3B, FAM177B, TAF7L, PSKH2, COX6A2, FAM209A, DRD5, VPS25, MAP3K19, RETNLB, APOH,
GP1BB, PRF1, KCNK1, CH25H, LAIR1, S100A14, KCNS1, TAT, ISLR, NOBOX, LHX9, AKR7A3, RGS8, RGS4, NYX, CNGB1, SORBS2, GPR68, OTOP2, CDH17, KLK11, KLK12, ZNF843, CHRNA1, FGB,
ITGB3, PIP, MORN5, DRC1, MRPL47, SLC38A11, PODN, PRRX1, PPEF2, SLC34A3, CHTF8, LOC102724877, TSSK1B, NRGN, PIK3R6, ICAM2, TMPRSS13, ZPLD1, PPP1R3A, IL33, FAM181B, PRPF4, OR14K1, TMC4, FCN3,
CPLX3, OR3A1, GALR3, PRND, UBE2NL, EPOP, DNAAF6, KDM4A, DYDC1, HUS1, RPIA, KCNMA1, DPF3, GMEB2, CITED2, DNASE2, LRAT, GTPBP10, SMKR1, CSKMT, ATP6V1A, GLA, LRRC8D, GSPT1, ZNF775,
ADAMTS12, ANKRD10, MROH8, LMCD1, SCLY, C1orf94, KIF26A, JRK, ZNF106, PPP1CA, TTBK2, LACTB, C5orf22, CENPM, RLIM, GPR160, NR1H2, SND1, ZNF506, SUPT7L

Decreased expression (95):
- CA10 (carbonic anhydrase 10 (inactive))
- NECAB2 (N-terminal EF-hand calcium binding protein 2)
- SLC5A10 (solute carrier family 5 member 10)
- CAMKV (CaM kinase like vesicle associated)
- GJA4 (gap junction protein alpha 4)
- FOSL2 (FOS like 2, AP-1 transcription factor subunit)
- TMEM278 (transmembrane protein 278)
- HLA-DRA (major histocompatibility complex, class II, DR alpha)
- KRTAP5-11 (keratin associated protein 5-11)
- HIVEP3 (HIVEP zinc finger 3)
- ZNF292 (zinc finger protein 292)
- AGBL1 (AGBL carboxypeptidase 1)
- SYCP2L (synaptonemal complex protein 2 like)
- NUDT16L1 (nudix hydrolase 16 like 1)
- KIAA0930 (KIAA0930)
- SRGAP2B (SLIT-ROBO Rho GTPase activating protein 2B)
- SUSD2 (sushi domain containing 2)
- WASF3 (WASP family member 3)
- AFAP1 (actin filament associated protein 1)
- UNC13C (unc-13 homolog C)
- R3HDM4 (R3H domain containing 4)
- DIMT1 (DIM1 rRNA methyltransferase and ribosome maturation factor)
- CERS2 (ceramide synthase 2)
- SMC2 (structural maintenance of chromosomes 2)
- FOXJ2 (forkhead box J2)
- SSR4 (signal sequence receptor subunit 4)
- DNAJC15 (DnaJ heat shock protein family (Hsp40) member C15)
- EFCAB14 (EF-hand calcium binding domain 14)
- LSM6 (LSM6 homolog, U6 small nuclear RNA and mRNA degradation associated)
- TMEM106C (transmembrane protein 106C)
- PLD6 (phospholipase D family member 6)
- LOC112694756 (uncharaterized LOC112694756)
- SVOPL (SVOP like)
- NUTM1 (NUT midline carcinoma family member 1)
- HSPA12B (heat shock protein family A (Hsp70) member 12B)
- TIGD2 (tigger transposable element derived 2)
- ELP5 (elongator acetyltransferase complex subunit 5)
- GET4 (guided entry of tail-anchored proteins factor 4)
- UBQLN4 (ubiquilin 4)
- FAM50B (family with sequence similarity 50 member B)
- SEPTIN11 (septin 11)
- CYP2F1 (cytochrome P450 family 2 subfamily F member 1)
- SPACA9 (sperm acrosome associated 9)
- FLACC1 (flagellum associated containing coiled-coil domains 1)
- RTN4RL1 (reticulon 4 receptor like 1)
- DEGS2 (delta 4-desaturase, sphingolipid 2)
- FAM131C (family with sequence similarity 131 member C)
- GJD3 (gap junction protein delta 3)
- CCDC92 (coiled-coil domain containing 92)
- SP140 (SP140 nuclear body protein)
- ZNF322 (zinc finger protein 322)
- IMPG2 (interphotoreceptor matrix proteoglycan 2)
- FOXN4 (forkhead box N4)
- LIPH (lipase H)
- BTLA (B and T lymphocyte associated)
- MROH6 (maestro heat like repeat family member 6)
- MAPK8IP2 (mitogen-activated protein kinase 8 interacting protein 2)
- NAT16 (N-acetyltransferase 16 (putative))
- KLF5 (KLF transcription factor 5)
- NLRC3 (NLR family CARD domain containing 3)
- FITM1 (fat storage inducing transmembrane protein 1)
- SCN3A (sodium voltage-gated channel alpha subunit 3)
- ACTR1B (actin related protein 1B)
- RSAD2 (radical S-adenosyl methionine domain containing 2)
- NNMT (nicotinamide N-methyltransferase)
- ADAM8 (ADAM metallopeptidase domain 8)
- WNT4 (Wnt family member 4)
- RAMP1 (receptor activity modifying protein 1)
- SGCA (sarcoglycan alpha)
- IGF1 (insulin like growth factor 1)
- ART1 (ADP-ribosyltransferase 1)
- TMEM88 (transmembrane protein 88)
- PPP1R3D (protein phosphatase 1 regulatory subunit 3D)
- FNDC1 (fibronectin type III domain containing 1)
- CASC3 (CASC3 exon junction complex subunit)
- TAB2 (TGF-beta activated kinase 1 (MAP3K7) binding protein 2)
- C10orf143 (chromosome 10 open reading frame 143)
- SGSM3 (small G protein signaling modulator 3)
- ODAD2 (outer dynein arm docking complex subunit 2)
- ZNF497 (zinc finger protein 497)
- S100PBP (S100P binding protein)
- SIRAL1 (SIR2 antiphage like 1)
- DPEP3 (dipeptidase 3)
- PDE5A (phosphodiesterase 5A)
- IL18 (interleukin 18)
- DENND4A (DENN domain containing 4A)
- HEYL (hes related family bHLH transcription factor with YRPW motif like)
- ZNF486 (zinc finger protein 486)
- CFAP410 (cilia and flagella associated protein 410)
- NFXL1 (nuclear transcription factor, X-box binding like 1)
- RNF31 (ring finger protein 31)
- DHRS3 (dehydrogenase/reductase 3)
- IFT43 (intraflagellar transport 43)
- LIMCH1 (LIM and calponin homology domains 1)
- COG6 (component of oligomeric golgi complex 6)
